Set: CPC014 SKB 24H-ei-215-10.0
Species: Homo sapiens
Database: Enrichr library LINCS L1000 Chem Pert
Set type: genes differentially expressed after treatment with a drug or compound
Resource: https://clue.io/

Up-regulated or higher (140):
- CPED1 (cadherin like and PC-esterase domain containing 1)
- ATP5F1C (ATP synthase F1 subunit gamma)
- FBXL6 (F-box and leucine rich repeat protein 6)
- NOTCH1 (notch receptor 1)
- HDGFL3 (HDGF like 3)
- FAXDC2 (fatty acid hydroxylase domain containing 2)
- FZD7 (frizzled class receptor 7)
- KCNK15 (potassium two pore domain channel subfamily K member 15)
- DRD2 (dopamine receptor D2)
- EIF4EBP1 (eukaryotic translation initiation factor 4E binding protein 1)
- ERLIN1 (ER lipid raft associated 1)
- CCL25 (C-C motif chemokine ligand 25)
- TRIM13 (tripartite motif containing 13)
- PSIP1 (PC4 and SRSF1 interacting protein 1)
- DNMT3L (DNA methyltransferase 3 like)
- DSG2 (desmoglein 2)
- UBQLN2 (ubiquilin 2)
- RALGDS (ral guanine nucleotide dissociation stimulator)
- THAP11 (THAP domain containing 11)
- BCAP29 (B cell receptor associated protein 29)
- DTL (denticleless E3 ubiquitin protein ligase adapter)
- DAPK2 (death associated protein kinase 2)
- BBLN (bublin coiled coil protein)
- VWA7 (von Willebrand factor A domain containing 7)
- CHEK1 (checkpoint kinase 1)
- ACTN2 (actinin alpha 2)
- COPS7A (COP9 signalosome subunit 7A)
- RAB11B (RAB11B, member RAS oncogene family)
- EMX1 (empty spiracles homeobox 1)
- PPWD1 (peptidylprolyl isomerase domain and WD repeat containing 1)
- B4GALT1 (beta-1,4-galactosyltransferase 1)
- FN1 (fibronectin 1)
- MVB12B (multivesicular body subunit 12B)
- COL1A1 (collagen type I alpha 1 chain)
- GUCY1B1 (guanylate cyclase 1 soluble subunit beta 1)
- RBM15B (RNA binding motif protein 15B)
- ANP32A (acidic nuclear phosphoprotein 32 family member A)
- COL8A2 (collagen type VIII alpha 2 chain)
- TDP2 (tyrosyl-DNA phosphodiesterase 2)
- ADI1 (acireductone dioxygenase 1)
- BUB1 (BUB1 mitotic checkpoint serine/threonine kinase)
- ANPEP (alanyl aminopeptidase, membrane)
- ASPH (aspartate beta-hydroxylase)
- CD40 (CD40 molecule)
- ESR1 (estrogen receptor 1)
- PLCE1 (phospholipase C epsilon 1)
- EPOR (erythropoietin receptor)
- EPRS1 (glutamyl-prolyl-tRNA synthetase 1)
- SNCA (synuclein alpha)
- FUT6 (fucosyltransferase 6)
- ACTG1 (actin gamma 1)
- CYP2J2 (cytochrome P450 family 2 subfamily J member 2)
- KCNJ12 (potassium inwardly rectifying channel subfamily J member 12)
- JPT2 (Jupiter microtubule associated homolog 2)
- C5 (complement C5)
- CPA4 (carboxypeptidase A4)
- GDI2 (GDP dissociation inhibitor 2)
- APBB2 (amyloid beta precursor protein binding family B member 2)
- CYP2W1 (cytochrome P450 family 2 subfamily W member 1)
- NPC1 (NPC intracellular cholesterol transporter 1)
- PTK2B (protein tyrosine kinase 2 beta)
- POLE2 (DNA polymerase epsilon 2, accessory subunit)
- GUF1 (GTP binding elongation factor GUF1)
- PTPRJ (protein tyrosine phosphatase receptor type J)
- CDADC1 (cytidine and dCMP deaminase domain containing 1)
- TRAPPC3 (trafficking protein particle complex subunit 3)
- DIPK2B (divergent protein kinase domain 2B)
- CELSR3 (cadherin EGF LAG seven-pass G-type receptor 3)
- SYNGR3 (synaptogyrin 3)
- ALDOB (aldolase, fructose-bisphosphate B)
- KAZN (kazrin, periplakin interacting protein)
- RHOV (ras homolog family member V)
- ASGR2 (asialoglycoprotein receptor 2)
- B4GALT6 (beta-1,4-galactosyltransferase 6)
- GRIN1 (glutamate ionotropic receptor NMDA type subunit 1)
- GUCY1B2 (guanylate cyclase 1 soluble subunit beta 2 (pseudogene))
- ENSA (endosulfine alpha)
- PHKB (phosphorylase kinase regulatory subunit beta)
- BRCA2 (BRCA2 DNA repair associated)
- ADAM10 (ADAM metallopeptidase domain 10)
- EMC7 (ER membrane protein complex subunit 7)
- CXCL11 (C-X-C motif chemokine ligand 11)
- YME1L1 (YME1 like 1 ATPase)
- CCND1 (cyclin D1)
- BCR (BCR activator of RhoGEF and GTPase)
- FBN1 (fibrillin 1)
- ADH5 (alcohol dehydrogenase 5 (class III), chi polypeptide)
- MPC2 (mitochondrial pyruvate carrier 2)
- PKP3 (plakophilin 3)
- FAM184A (family with sequence similarity 184 member A)
- ADAMTS9 (ADAM metallopeptidase with thrombospondin type 1 motif 9)
- EZH1 (enhancer of zeste 1 polycomb repressive complex 2 subunit)
- GOSR2 (golgi SNAP receptor complex member 2)
- LOXL1 (lysyl oxidase like 1)
- TOR1AIP1 (torsin 1A interacting protein 1)
- CYB5A (cytochrome b5 type A)
- ATP1A1 (ATPase Na+/K+ transporting subunit alpha 1)
- PMM2 (phosphomannomutase 2)
- DIAPH2-AS1 (DIAPH2 antisense RNA 1)
- CCNE2 (cyclin E2)
- CDHR1 (cadherin related family member 1)
- EOLA2 (endothelium and lymphocyte associated ASCH domain 2)
- FXYD5 (FXYD domain containing ion transport regulator 5)
- PAX4 (paired box 4)
- CD79B (CD79b molecule)
- CASP6 (caspase 6)
- BCL9 (BCL9 transcription coactivator)
- ZNF287 (zinc finger protein 287)
- NXT1 (nuclear transport factor 2 like export factor 1)
- E2F2 (E2F transcription factor 2)
- AKR1C1 (aldo-keto reductase family 1 member C1)
- CALM1 (calmodulin 1)
- APOL5 (apolipoprotein L5)
- KDM4A (lysine demethylase 4A)
- GOLGA1 (golgin A1)
- DNAJB1 (DnaJ heat shock protein family (Hsp40) member B1)
- GLUL (glutamate-ammonia ligase)
- DYNC2LI1 (dynein cytoplasmic 2 light intermediate chain 1)
- ALG8 (ALG8 alpha-1,3-glucosyltransferase)
- CACTIN (cactin, spliceosome C complex subunit)
- CROCC (ciliary rootlet coiled-coil, rootletin)
- ADGRB2 (adhesion G protein-coupled receptor B2)
- WWOX (WW domain containing oxidoreductase)
- UTP25 (UTP25 small subunit processome component)
- DAG1 (dystroglycan 1)
- PRKAG2 (protein kinase AMP-activated non-catalytic subunit gamma 2)
- CBLL1 (Cbl proto-oncogene like 1)
- CA12 (carbonic anhydrase 12)
- GLIPR1 (GLI pathogenesis related 1)
- BEX4 (brain expressed X-linked 4)
- EPN2 (epsin 2)
- DHRS7 (dehydrogenase/reductase 7)
- EHD2 (EH domain containing 2)
- NAXD (NAD(P)HX dehydratase)
- MROH9 (maestro heat like repeat family member 9)
- CEP83 (centrosomal protein 83)
- APOC4 (apolipoprotein C4)
- NOP14-AS1 (NOP14 antisense RNA 1)
- RRP8 (ribosomal RNA processing 8)
- DCAF10 (DDB1 and CUL4 associated factor 10)

Down-regulated or lower (110):
AAK1, ABCF2, ACAA2, ADO, AGXT, AK2, AKT1, ALDH7A1, ALPL, APOA1, ARHGAP33, ARID3B, ARSD, ASMT, ATF5, ATG3, ATP5MJ, ATP6V0C, ATP8B2, ATP9A, ATXN2L, AURKA, BAIAP3, BCLAF1, BLCAP,
CACNB1, CAND2, CAPNS1, CCDC81, CD7, CDC14B, CDC42, CDC45, CDKN2D, CGA, CHL1, CHRNA4, CHRNG, CLN3, CLN5, CMA1, CNOT8, COPE, COPZ2, COX7A2, CRYZ, CYP1A1, CYP2A6, CYP3A43, CYP51A1,
DNAI2, DNTTIP2, DTNA, EBP, EDRF1, EID1, EIF4B, ELOC, EMC8, FAM234B, GABRR2, GAL, GAPDH, GORASP2, GRIK1, GSTM1, GTF3C2, HAVCR1, HBB, HLA-DMA, IFI44L, IL27RA, ITPR1, KBTBD11, KIFBP,
KNG1, KRIT1, LINC01565, LOX, MACF1, MAP1LC3C, MAPKAPK5, MBD1, MDN1, MSX1, MUC1, NALF2, NPAS1, NPHS2, NPRL3, NRTN, NUP133, PIGB, PMS2P5, POP4, PPIB, PRKAR1A, PRRC2A, PUS7L, RECK,
RETREG2, SHC1, SHTN1, SOS2, STX1A, TESK1, TGM1, TGM2, TM4SF1, ZKSCAN5
